Set: LJP007 A375 24H-CGP-60474-3.33
Species: Homo sapiens
Database: Enrichr library LINCS L1000 Chem Pert
Set type: genes differentially expressed after treatment with a drug or compound
Resource: https://clue.io/

Up-regulated or higher (174):
CDH11, NTS, PHKA1, SFTPB, CD200, GPX1, GALNT12, PCOLCE2, EGR1, MAOA, LTBP1, LAMP5, MDM2, EPHX1, SHOX2, RASGRP1, SERPING1, ADCY1, SH2D1A, RBP1, ORM1, STC1, SMYD3, KCNJ2, ELN,
ZNF532, PRR7, PTN, BBLN, LAMP3, ZEB2, SFTPC, ADH1B, BTG2, EDNRA, NR4A2, CTNND2, ID3, C1orf54, H1-2, LEF1, CLU, UCHL1, GADD45B, RGL1, NCAM1, CD209, REG1A, LRBA, PGGHG,
GLUL, DDR2, CPE, LHFPL6, SCARB2, PLVAP, VWF, HIP1, SELENOP, RRP12, PLPPR4, FMO2, ATP2B1, FOS, SCG2, COG5, CCN1, NR4A1, ENPP2, TRH, PSENEN, ZSCAN18, SLIT2, MDFIC, EGFL6,
SLC1A3, ASNS, OLFM4, ORAI2, FGG, CKB, ESR1, NUPR1, RHOBTB3, ROBO1, SORD, DACH1, ALDH5A1, IL1R1, TBC1D9, IFT57, CXCL13, PSPH, HCAR3, AMFR, WLS, COL1A1, PFKL, SERPINB1, CTSZ,
GULP1, FBLN1, PLAGL1, COLEC12, GUCY1A1, LRRC17, PRAME, MN1, PTPRD, LYN, ADIPOQ, NOTCH3, AOC3, SHC1, PHACTR4, JUNB, TMSB15A, TYROBP, TSPAN13, FGFR3, CALD1, MEIS1, HCP5, SLC35E3, RGS5,
ELOVL5, RPS5, G0S2, STEAP1, DBN1, PFKM, ADD3, COL21A1, GSTA4, ITM2A, IER3, ZFP36, DARS1, ADAM12, PRKAR2B, AQP1, KLF2, IGFBP5, ST6GALNAC5, ICAM3, SPARCL1, NPDC1, TSPAN7, BEX1, FHL1,
TCF4, SSR4, GPM6A, IFITM1, CADM1, CPM, PPP2R5E, DUSP1, TTC3, HBB, CCL8, PECAM1, RHOB, LCN2, WSB1, GUK1, ATF3, MSX1, NHERF1, ATP1A2, FOSB, GUSBP3, EIF5A, TFPI2

Down-regulated or lower (93):
ACSL3, AMIGO2, ATMIN, ATP1B1, AURKA, BAG3, CALML5, CCNA2, CD164, CDC20, CDC25B, CDC42EP3, CEACAM5, DUSP3, DUSP4, ELAVL1, ELF5, ESF1, FASTKD5, FOSL1, GABRP, GATA3, GINS1, HPGD, HSPA8,
IDH3B, IFNAR1, IRS2, ITPKB, JCHAIN, JMJD6, KIF14, KIF20A, KLK5, KPNA2, KRT17, KRT23, KRT7, MAFF, MELK, MKNK2, MYBPC1, NOP56, NUP62, NVL, PANK2, PBK, PCNA, PFKP, PLIN2,
PLK1, PNP, PRPF4, PTX3, RAB4A, RAE1, RFTN1, RNF128, RNF6, RNPS1, S100P, SERPINB5, SETD5, SLC16A3, SLC38A2, SLC43A3, SLC5A3, SNRPB, SNRPB2, ST3GAL6, SUCO, SYNCRIP, TBC1D4, TBL1XR1, TCN1,
TFAP2B, TFAP2C, TGFBR2, TIMM9, TM9SF3, TMX4, TNFRSF10B, TOB1, TOP2A, TRAPPC3, TXNRD1, TYMS, UBE2C, USP7, YTHDF1, ZDHHC7, ZMYM2, ZNF512B
